Gene list: Azithromycin (hydrate)_LOX-IMVI
Species: Homo sapiens
Database: Harmonizome dataset Tahoe Therapeutics Tahoe 100M Perturbation Atlas
Description: Azithromycin (hydrate) perturbation in LOX-IMVI cell line (Tahoe Therapeutics)
Set type: drug perturbation
Association: gene-drug perturbation associations by differential expression of gene following drug perturbation
Measurement: gene expression by RNA-seq

Increased expression (100):
AKAP12 RPS6 RPS12 RPS2 MSN CD44 TXNIP TPT1 ERRFI1 VMP1 RPS8 HSP90AB1 NAP1L1 HSP90AA1 ALCAM RPL21 MCL1 RIGI RPL37A RPS3 RND3 DCBLD2 ITGA6 EXT1 EGR1
KPNA4 CALD1 RPS17 RPL17-C18orf32 ETS1 RPS7 BNIP3 BCAR3 HAS2 PITPNC1 PALM2AKAP2 RTN4 TPM3 MKI67 ITGA2 KTN1 SIPA1L3 NPM1 H1-2 KLF6 HNRNPU PPP1R15A STAT1 HADHA EIF2AK2
FOXD1 SET LAMB1 SYNE2 CSNK1A1 FOSL1 BPTF IFIT2 ANP32B BTG1 NFE2L1 H1-4 LIMA1 JUN TOP2A RACK1 PBX3 CSTB KISS1 SDCCAG8 DENR LOC102724023 RPL26 RPS27A RASSF8
DOCK5 ZC3HAV1 EFNB2 SORCS2 TMEM87A EIF5B GBE1 RPL9 SIPA1L1 IGFBP3 TM4SF19 RPS14 PA2G4 KDM2A RPS25 PPFIBP1 HNRNPM LIMS1 RPS29 EIF3A PNN RAD51B PDLIM5 NARS1 SYAP1

Decreased expression (100):
- GAPDH (glyceraldehyde-3-phosphate dehydrogenase)
- LSAMP (limbic system associated membrane protein)
- GPC6 (glypican 6)
- PHACTR1 (phosphatase and actin regulator 1)
- TMSB10 (thymosin beta 10)
- SLC8A1 (solute carrier family 8 member A1)
- DTNA (dystrobrevin alpha)
- PRKG1 (protein kinase cGMP-dependent 1)
- FTL (ferritin light chain)
- HSP90B1 (heat shock protein 90 beta family member 1)
- AHNAK (AHNAK nucleoprotein)
- ADAMTS6 (ADAM metallopeptidase with thrombospondin type 1 motif 6)
- PKM (pyruvate kinase M1/2)
- PTPRG (protein tyrosine phosphatase receptor type G)
- LOC112694756 (uncharaterized LOC112694756)
- CDH13 (cadherin 13)
- HSPA5 (heat shock protein family A (Hsp70) member 5)
- MMP12 (matrix metallopeptidase 12)
- ERO1A (endoplasmic reticulum oxidoreductase 1 alpha)
- EFNA5 (ephrin A5)
- RUNX1 (RUNX family transcription factor 1)
- KIAA1217 (KIAA1217)
- ANK3 (ankyrin 3)
- CTSB (cathepsin B)
- MDM2 (MDM2 proto-oncogene)
- ADAM9 (ADAM metallopeptidase domain 9)
- ZNF804A (zinc finger protein 804A)
- CFAP251 (cilia and flagella associated protein 251)
- NTM (neurotrimin)
- POLR2A (RNA polymerase II subunit A)
- KDM3A (lysine demethylase 3A)
- CD109 (CD109 molecule)
- RBMS3 (RNA binding motif single stranded interacting protein 3)
- HNRNPH1 (heterogeneous nuclear ribonucleoprotein H1)
- KCNMA1 (potassium calcium-activated channel subfamily M alpha 1)
- PTCHD4 (patched domain containing 4)
- FLNA (filamin A)
- ASPH (aspartate beta-hydroxylase)
- WDR45B (WD repeat domain 45B)
- RPL35A (ribosomal protein L35a)
- MSR1 (macrophage scavenger receptor 1)
- RAD21 (RAD21 cohesin complex component)
- UBR5 (ubiquitin protein ligase E3 component n-recognin 5)
- APP (amyloid beta precursor protein)
- PABPC1 (poly(A) binding protein cytoplasmic 1)
- NETO1 (neuropilin and tolloid like 1)
- APBB2 (amyloid beta precursor protein binding family B member 2)
- ACTG1 (actin gamma 1)
- SAMD3 (sterile alpha motif domain containing 3)
- MAPKAP1 (MAPK associated protein 1)
- CANX (calnexin)
- ANXA2 (annexin A2)
- LMAN1 (lectin, mannose binding 1)
- PLEKHA5 (pleckstrin homology domain containing A5)
- LIMCH1 (LIM and calponin homology domains 1)
- PTK2 (protein tyrosine kinase 2)
- DYNC1H1 (dynein cytoplasmic 1 heavy chain 1)
- PGK1 (phosphoglycerate kinase 1)
- AEBP2 (AE binding protein 2)
- EEF2 (eukaryotic translation elongation factor 2)
- RPL4 (ribosomal protein L4)
- GLS2 (glutaminase 2)
- TLE4 (TLE family member 4, transcriptional corepressor)
- SRGAP1 (SLIT-ROBO Rho GTPase activating protein 1)
- TEAD1 (TEA domain transcription factor 1)
- DGKI (diacylglycerol kinase iota)
- NF1 (neurofibromin 1)
- SCD (stearoyl-CoA desaturase)
- LDHA (lactate dehydrogenase A)
- NRP2 (neuropilin 2)
- RASA3 (RAS p21 protein activator 3)
- KDM4C (lysine demethylase 4C)
- PRKCE (protein kinase C epsilon)
- ZFAND3 (zinc finger AN1-type containing 3)
- CDK14 (cyclin dependent kinase 14)
- PHIP (PHIP subunit of CUL4-Ring ligase complex)
- DSCAM (DS cell adhesion molecule)
- RPL32 (ribosomal protein L32)
- HOOK2 (hook microtubule tethering protein 2)
- KPNB1 (karyopherin subunit beta 1)
- MARCHF6 (membrane associated ring-CH-type finger 6)
- TRPS1 (transcriptional repressor GATA binding 1)
- GNAS (GNAS complex locus)
- EIF4A1 (eukaryotic translation initiation factor 4A1)
- RPL13A (ribosomal protein L13a)
- RPL19 (ribosomal protein L19)
- RBMS1 (RNA binding motif single stranded interacting protein 1)
- KIAA1549L (KIAA1549 like)
- C2CD2 (C2 calcium dependent domain containing 2)
- PHF3 (PHD finger protein 3)
- DPYD (dihydropyrimidine dehydrogenase)
- EIF1 (eukaryotic translation initiation factor 1)
- PPP1CC (protein phosphatase 1 catalytic subunit gamma)
- VPS13B (vacuolar protein sorting 13 homolog B)
- KCNQ5 (potassium voltage-gated channel subfamily Q member 5)
- PARD3 (par-3 family cell polarity regulator)
- NBAS (NBAS subunit of NRZ tethering complex)
- METTL15 (methyltransferase 15, mitochondrial 12S rRNA N4-cytidine)
- BIRC6 (baculoviral IAP repeat containing 6)
- INTS6 (integrator complex subunit 6)
